Zxdc Depletion (with phorbol 12-myristate 13-acetate agent treatment) mouse GSE45417 sample 1257
Mus musculus, Enrichr library Gene Perturbations from GEO

Study: GSE45417
Set type: genes differentially expressed after knockdown, knockout, mutation or overexpression of the named gene
Resource: http://www.ncbi.nlm.nih.gov/geo/

Up-regulated or higher (276):
H2ac8, Mefv, Il1rap, LOC100509639, Fam114a1, Ttll4, BAGE4, Klhl6, THAP9-AS1, Slc37a3, Fcrlb, LOC401324, Rnf19b, Krt5, Grhl1, C18ORF21, Fam117a, Mrpl39, Reep6, INTS4L1, Glis2, Ddit3, Slc19a2, Trp53inp2, Tlcd1,
Fkbp14, Cd300a, Aoc2, TMEM108-AS1, FAM53B-AS1, Tmem178, Haus3, Gpcpd1, PCAT6, Cd14, Rint1, Krtap1-5, Sat1, Hps3, CTSLP8, Tead3, Arsg, MT1E, Eif4g3, Kif21b, Maff, C6ORF195, Zbtb41, HES4, Lrrc25,
Suco, Plpp3, LOC100129406, MT2A, Cdk2ap2, Krtap4-6, LOC100130476, Smndc1, SMG1P3, Krt10, C7ORF73, Asb17, Mdc1, Itga5, Snai1, Pycr1, Wdr86, Prr12, Scn4b, Lgals3, Cntnap4, Mlc1, Wbp2, NLRP8, Klhl11,
Kdelr3, H2bc15, Srebf1, IDH1-AS1, Lgals4, Mlph, Mycl, Tnfaip6, Il10, LOC729307, Sec24a, Map3k7cl, STK24-AS1, Marchf11, Pdxdc1, LOC100128416, Fcgr2b, Flvcr1, P2ry2, Ptx3, Zfp36, Csnk2b, Btbd16, Nelfa, RBMY3AP,
Psd3, RRN3P2, Clk1, Arfgap3, Armcx3, Scd1, Ninj1, Foxf1, C6ORF136, Msmo1, Bpi, Pdss2, Tac2, Efnb2, Spatc1l, Phf1, Gadd45a, Tmem45a, C19ORF54, CARD16, Chit1, Dusp5, Rnf168, Gfpt1, Slc50a1,
Trim9, Zfand2a, FGF13-AS1, LOC400684, Ucp2, LINC00421, ZNF529-AS1, Myo1a, LOC100507053, Zfp143, Ppif, Tsc22d3, LINC01242, Cog6, LOC100505697, Hes1, Elf4, LOC100505481, mt-Atp6, Syne3, Lrrc42, Hcn3, Chaf1b, IFI6, Cdr2,
ZNF581, Serpina7, C3ORF35, Dnajb9, LINC01002, FLJ26850, Cyp27b1, Tcirg1, Ppdpf, Loxhd1, Wipi1, Acp5, Plk2, Odf2, Rbm43, LOC285957, Tex29, Spint2, LOC100130911, Ifit1, Dusp10, Vegfa, Insig1, ROR1-AS1, Cdkn2aip,
Ppt2, Atl2, Rap1gap2, Inafm1, Ina, Pik3ip1, Fam90a1b, ZFY, Selenom, LOC100505584, Slc12a8, SLC7A5P2, Rasgef1b, C8ORF31, LINC00087, Slc24a3, Slc23a2, LOC100510224, Arf4, Slc51a, Enthd1, LOC101929528, Stard4, Pear1, Cpeb2,
Ypel4, Morf4l2, LINC00924, Gprin3, ZEB1-AS1, Bicra, Lrrc70, MT1H, LOC100288320, Sf3a2, Naa11, Cthrc1, Arrdc3, Prdm1, MS4A6E, Mmp9, Scml1, Fam110a, Tmem97, LOC283861, Sgms2, TRIM48, Eif2ak4, Sdcbp2, Htra1,
RPS10P7, SEPT7P9, LOC100505918, Osbp, Bhlhe40, OSTCP1, LOC339166, Bcl11a, LOC100287105, Slc35e1, ZNF805, Mfsd2a, MT1HL1, Gcm1, RGPD2, Sec16a, Baiap2l1, Slamf6, RUSC1-AS1, NUS1P3, Nipsnap3b, Or51e1, PTENP1, Acly, FAM95A,
C11ORF96, LOC652993, LINC00115, Inhca, Dnajc25, Herpud1, LOC729218, Rab17, TTTY10, MT1F, Hspa13, LOC100507237, ZNF785, Pou3f3, Irs2, LOC100132686, ADH1C, Tbc1d32, Hmgcs1, Ivns1abp, Slc44a2, MT1X, Clec4g, LOC100506935, Spsb1,
LINC00543

Down-regulated or lower (324):
Dynlt2b Tnfsf4 Cdc45 Rad51c Etnk2 Ercc6l Zc2hc1b Il7r NFE4 Dsg4 Fam216a Defb1 Ska1 Gxylt1 PLGLA Blnk St3gal6 LOC400958 Wdr76 Rab7b AIM1 Slamf8 LOC101927018 LOC729680 Jagn1
Nlrc3 Alox12b LOC100506076 Wbp2nl LOC153577 Tmem255a Rpa4 Nostrin Tet1 Cd180 Fgf13 LINC00537 Elane ZSCAN16 Frat1 Tcta Ghdc Uhrf1 Gins1 Card6 Mcm4 Card9 Rtn4ip1 LINC01243 Prm2
Slc16a9 Emb Polr1f Ccl7 Hspa4l Ctf1 Atrip Rmi1 Kctd12 Chrna7 ERVMER34-1 Slc5a3 LOC100287421 Disc1 Rgs18 Pop5 Fpgt Plpp6 Pcdha10 Pus7 Chac2 Sephs1 LOC642852 LINC00597 Dhfr
Agl Alkbh3 Psca Amdhd1 Dhx9 ZNF605 Cx3cr1 Tigd2 Snapin Ngf LINC00909 Ptpn22 Nlrp2 Spats1 Napepld Zdhhc23 Sla Vsig4 Nedd4 Rpp40 C10ORF32 Kat2b LINC00698 Ttc32 C14ORF23
ZNF124 ZNF713 ZBED8 Art3 DLGAP1-AS2 Sucnr1 ZBED5-AS1 Tmem238 Ctsg ZNF596 Ncapg ZNF195 LINC00051 Il22ra2 Det1 Dscc1 FCGR1B Ipcef1 Amigo2 MGC39584 Clec12b Trem2 C1ORF131 KIAA0196 Glipr1
L3mbtl3 Fpr2 Zwint Tmem121b Spcs2 Cct5 Znhit6 Atg4c Samd13 C1ORF162 Zfp536 Gjb2 Dars2 Dock10 LOC100288939 Zfp655 OTUD6B-AS1 Ptprh Prkar2b Rrs1 Aqp9 Sacs Nek3 Ncoa5 ANKRD36B
Hells FLJ23865 Cenpf Slc18a3 Lyrm7 LOC100509635 LOC100131541 Atp8b4 ZNF658 Prkacb PDCD4-AS1 Mstn RAB30-AS1 Ccl4 C6ORF164 GAS6-AS1 Lgals12 LINC01268 IQCH-AS1 LOC100507507 Tgfbr3 Myb LOC100507279 Ankrd35 Acbd6
Mcm7 Ccl2 Cyp46a1 C20ORF197 IL10RB-AS1 Ms4a3 Rad51ap1 Usp27x Ccl8 Zxdc Cenpk Surf2 Pxmp2 Mrpl1 Tdo2 Lyplal1 MGC24103 Chrna5 SEC14L1P1 Cux2 Cdc7 LOC101927040 Aoah Cmss1 ABCA17P
Lysmd1 C12ORF60 Pudp LOC100506942 Kmo ZNF432 Gspt2 Elac1 PRKXP1 Tcf19 Twist2 Tgif2 Vpreb1a Prl Sanbr C3ar1 Mb Gprasp2 Ampd1 Ccne2 Sugct Arl6 Pola1 Rassf2 Itgb3bp
Fen1 Lamp5 Coro1a Pls1 Il18r1 Evi2b Gja1 Spc25 Prtn3 ZNF780A Tmem217 Cenpe Ndufaf4 Sgip1 Btbd10 ECRP Zfp62 Cdkn2b Gapt Cenpm Kif28 Sirpd LOC100507273 Oip5 LOC100288617
Poglut1 Fkbp5 Trak2 Utp20 Ipo9 Cenps ZNF670 ZNF225 Asrgl1 Pole2 Mns1 Cbs LOC100507455 Gpr160 SAMD9 Trim21 ASAP1-IT1 Slamf7 Cenpu Lrrcc1 Ctps1 SMKR1 LOC100506245 Pfas Crnkl1
LOC100132741 Plac8 LOC729887 Krcc1 Slc25a12 Ear3 Hhex Mcm3 Pbk LINC00337 Mat2a Tlr4 Fjx1 Plrg1 Rabif Spock1 FCGR1C Zfp804a Hrh1 Fam107b Glipr2 Fancl Retn LOC90784 RNASE2
Slc35b4 ERV3-2 Stk38l Prmt6 Camk1d Lrrc69 A2M-AS1 Neto2 Abcd3 LOC100505501 LOC100505956 Gas2l3 Cip2a LOC100505759 Gpr18 LOC283516 Washc3 Wdr54 LOC100131860 Nptx2 Thbs4 C7ORF49 Zfp512 Vav1
